CPC001 PC3 6H-geldanamycin-10.0
Homo sapiens, Enrichr library LINCS L1000 Chem Pert

Set type: genes differentially expressed after treatment with a drug or compound
Resource: https://clue.io/

Up-regulated or higher (130):
ABCD3, ABHD2, ABI2, ABR, ACP1, ACTN2, AK2, AKAP8L, AKR1C2, ALDH9A1, ALDOA, ANGPT2, ASPHD1, ATP11B, BBLN, BSPRY, C5, CCDC144A, CCL25, CD320, CDH3, CDHR1, CHST5, CIAPIN1, CLEC1B,
CLEC2B, CLN5, CNTN1, CRTAP, CUL9, CXCL9, CYP2E1, DHRS2, DICER1, DNMT3L, ENSA, EPAS1, EPN2, ERC2, FRS3, GADD45A, GAPDH, GDI2, GID8, HNF4A, HNRNPH2, HSP90B1, HSPA1A, HSPH1, IDUA,
IGHM, ITPKA, JMJD7, JUN, KRT5, LINC00115, MAPKAPK5-AS1, MELK, MNAT1, NPEPL1, NQO2, NR0B1, NR0B2, NREP, NUDT7, OR10J1, OSER1, PHGDH, PKLR, PLP1, PLS1, PLS3, PLSCR2, PLSCR4, PLXDC1,
PLXNA1, PLXNB1, PMVK, PNLIPRP2, PODXL, POLG2, POLR2J, POLR3F, POP5, PRB1, PRKAG2, PROM1, PRX, PTK2B, PTPRF, RAP2A, REEP4, RFPL2, RFX1, RGS5, RIMS2, RITA1, RPA1, RPA2, RPL31,
RREB1, SERPINB3, SIKE1, SLC22A1, SLC22A5, SLC25A16, SLC29A1, SLC30A10, SLC35E2A, SLC38A6, SLC38A7, SMYD3, SNAPC3, SNX6, SOD2, SOX11, SPINK2, SPN, SPPL2B, SQLE, SRC, SRGN, SRPK3, SSTR3, TOPBP1,
TRAPPC3, VCAN, ZNF586, ZNF783, ZNHIT6

Down-regulated or lower (64):
ATP9A NRCAM CSF1 ARID5B ANK2 AHCYL2 DRAM1 DPT BAIAP2 ERAP1 CEP85 IGFBP1 LPCAT4 DDR1 ADCK2 ARHGAP32 CALCRL DUT BMP7 ILK GNAT1 RMC1 EED BABAM2 SH3BP5
ARL2BP ATF1 SPAG7 BMP10 TLCD3A DNAH6 AP1M2 AKAP9 AASS ATP6V0E1 NRP1 EIF5A HKDC1 KIF25 CD164 NRF1 HBB CEP164 FDFT1 RAP1GAP HNRNPH3 IER3IP1 ASMT HIP1R ARHGAP33
ERG28 OTUB1 LINC01565 CD24 DDX27 AHNAK CLEC7A GUF1 BBS4 TIMM9 EPB41L2 RAC2 CARMIL1 CLDN7
